Gene list: Crizotinib (hydrochloride)_SW 900
Species: Homo sapiens
Database: Harmonizome dataset Tahoe Therapeutics Tahoe 100M Perturbation Atlas
Description: Crizotinib (hydrochloride) perturbation in SW 900 cell line (Tahoe Therapeutics)
Set type: drug perturbation
Association: gene-drug perturbation associations by differential expression of gene following drug perturbation
Measurement: gene expression by RNA-seq

Increased expression (100):
- NAMPT (nicotinamide phosphoribosyltransferase)
- CANX (calnexin)
- NPM1 (nucleophosmin 1)
- MYH9 (myosin heavy chain 9)
- HIF1A (hypoxia inducible factor 1 subunit alpha)
- HSPA5 (heat shock protein family A (Hsp70) member 5)
- SPTBN1 (spectrin beta, non-erythrocytic 1)
- PPP1R15A (protein phosphatase 1 regulatory subunit 15A)
- HNRNPA1 (heterogeneous nuclear ribonucleoprotein A1)
- FLNA (filamin A)
- KDM3A (lysine demethylase 3A)
- BHLHE40 (basic helix-loop-helix family member e40)
- HNRNPU (heterogeneous nuclear ribonucleoprotein U)
- FNDC3B (fibronectin type III domain containing 3B)
- NEK7 (NIMA related kinase 7)
- SMAD3 (SMAD family member 3)
- CRIM1 (cysteine rich transmembrane BMP regulator 1)
- APP (amyloid beta precursor protein)
- HNRNPA2B1 (heterogeneous nuclear ribonucleoprotein A2/B1)
- ELL2 (elongation factor for RNA polymerase II 2)
- RAD21 (RAD21 cohesin complex component)
- CXCL8 (C-X-C motif chemokine ligand 8)
- APLP2 (amyloid beta precursor like protein 2)
- SOD2 (superoxide dismutase 2)
- SMG7 (SMG7 nonsense mediated mRNA decay factor)
- RNF145 (ring finger protein 145)
- YME1L1 (YME1 like 1 ATPase)
- PSMD14 (proteasome 26S subunit, non-ATPase 14)
- HSP90AB1 (heat shock protein 90 alpha family class B member 1)
- SERINC1 (serine incorporator 1)
- WAC (WW domain containing adaptor with coiled-coil)
- CTNNB1 (catenin beta 1)
- BTAF1 (B-TFIID TATA-box binding protein associated factor 1)
- OGA (O-GlcNAcase)
- B4GALT5 (beta-1,4-galactosyltransferase 5)
- PELO (pelota mRNA surveillance and ribosome rescue factor)
- ETNK1 (ethanolamine kinase 1)
- MARCHF6 (membrane associated ring-CH-type finger 6)
- AHR (aryl hydrocarbon receptor)
- YWHAZ (tyrosine 3-monooxygenase/tryptophan 5-monooxygenase activation protein zeta)
- ARRDC3 (arrestin domain containing 3)
- UBR5 (ubiquitin protein ligase E3 component n-recognin 5)
- ZNF292 (zinc finger protein 292)
- PLOD2 (procollagen-lysine,2-oxoglutarate 5-dioxygenase 2)
- RAB8B (RAB8B, member RAS oncogene family)
- FAM13A (family with sequence similarity 13 member A)
- YBX3 (Y-box binding protein 3)
- TNIP1 (TNFAIP3 interacting protein 1)
- RLF (RLF zinc finger)
- FAT1 (FAT atypical cadherin 1)
- CORO1C (coronin 1C)
- RGS2 (regulator of G protein signaling 2)
- PRRC2C (proline rich coiled-coil 2C)
- TFG (trafficking from ER to golgi regulator)
- ABCA1 (ATP binding cassette subfamily A member 1)
- NUP58 (nucleoporin 58)
- KCNK1 (potassium two pore domain channel subfamily K member 1)
- HSPA8 (heat shock protein family A (Hsp70) member 8)
- FXR1 (FMR1 autosomal homolog 1)
- NFKB1 (nuclear factor kappa B subunit 1)
- TMSB4X (thymosin beta 4 X-linked)
- CTNND1 (catenin delta 1)
- MAP4K4 (mitogen-activated protein kinase kinase kinase kinase 4)
- USP3 (ubiquitin specific peptidase 3)
- SEC24C (SEC24 homolog C, COPII component)
- RAD23B (RAD23 nucleotide excision repair protein B)
- SMOX (spermine oxidase)
- NR3C1 (nuclear receptor subfamily 3 group C member 1)
- HNRNPR (heterogeneous nuclear ribonucleoprotein R)
- CREBRF (CREB3 regulatory factor)
- ARGLU1 (arginine and glutamate rich 1)
- CAB39 (calcium binding protein 39)
- FIP1L1 (factor interacting with PAPOLA and CPSF1)
- PTPN1 (protein tyrosine phosphatase non-receptor type 1)
- VPS37B (VPS37B subunit of ESCRT-I)
- BZW1 (basic leucine zipper and W2 domains 1)
- LCORL (ligand dependent nuclear receptor corepressor like)
- AFDN (afadin, adherens junction formation factor)
- SHB (SH2 domain containing adaptor protein B)
- HELZ (helicase with zinc finger)
- CDC73 (cell division cycle 73)
- EIF3A (eukaryotic translation initiation factor 3 subunit A)
- USP12 (ubiquitin specific peptidase 12)
- HNRNPH1 (heterogeneous nuclear ribonucleoprotein H1)
- LRRFIP2 (LRR binding FLII interacting protein 2)
- DHX15 (DEAH-box helicase 15)
- EIF4G1 (eukaryotic translation initiation factor 4 gamma 1)
- ERO1A (endoplasmic reticulum oxidoreductase 1 alpha)
- MATR3 (matrin 3)
- NFE2L1 (NFE2 like bZIP transcription factor 1)
- ANLN (anillin, actin binding protein)
- EPS8 (EGFR pathway substrate 8, signaling adaptor)
- SUPT5H (SPT5 homolog, DSIF elongation factor subunit)
- EIF4A1 (eukaryotic translation initiation factor 4A1)
- XPO1 (exportin 1)
- GALNT2 (polypeptide N-acetylgalactosaminyltransferase 2)
- TAF1D (TATA-box binding protein associated factor, RNA polymerase I subunit D)
- ZC3H11A (zinc finger CCCH-type containing 11A)
- SINHCAF (SIN3-HDAC complex associated factor)
- PPP2R2A (protein phosphatase 2 regulatory subunit Balpha)

Decreased expression (100):
- NRG1 (neuregulin 1)
- GAPDH (glyceraldehyde-3-phosphate dehydrogenase)
- HMGA2 (high mobility group AT-hook 2)
- CYP1B1 (cytochrome P450 family 1 subfamily B member 1)
- TMSB10 (thymosin beta 10)
- PTGS2 (prostaglandin-endoperoxide synthase 2)
- FTL (ferritin light chain)
- P4HB (prolyl 4-hydroxylase subunit beta)
- GLIS3 (GLIS family zinc finger 3)
- PTMA (prothymosin alpha)
- NDRG1 (N-myc downstream regulated 1)
- SQSTM1 (sequestosome 1)
- FN1 (fibronectin 1)
- HLA-B (major histocompatibility complex, class I, B)
- ZFP36L1 (ZFP36 like 1 zinc finger CCCH-type)
- IFI27 (interferon alpha inducible protein 27)
- ENO2 (enolase 2)
- SYT1 (synaptotagmin 1)
- KCNMA1 (potassium calcium-activated channel subfamily M alpha 1)
- PHLDA1 (pleckstrin homology like domain family A member 1)
- POTEF (POTE ankyrin domain family member F)
- MRPS6 (mitochondrial ribosomal protein S6)
- ACTG1 (actin gamma 1)
- EFNA5 (ephrin A5)
- RPS6 (ribosomal protein S6)
- INTS6 (integrator complex subunit 6)
- RPL35A (ribosomal protein L35a)
- ITGA1 (integrin subunit alpha 1)
- HSP90B1 (heat shock protein 90 beta family member 1)
- RAI14 (retinoic acid induced 14)
- S100A6 (S100 calcium binding protein A6)
- GBE1 (1,4-alpha-glucan branching enzyme 1)
- ZCCHC7 (zinc finger CCHC-type containing 7)
- ZBTB20 (zinc finger and BTB domain containing 20)
- HSP90AA1 (heat shock protein 90 alpha family class A member 1)
- ASPH (aspartate beta-hydroxylase)
- MBD5 (methyl-CpG binding domain protein 5)
- PDE4D (phosphodiesterase 4D)
- IGFBP3 (insulin like growth factor binding protein 3)
- TPT1 (tumor protein, translationally-controlled 1)
- STC2 (stanniocalcin 2)
- B2M (beta-2-microglobulin)
- HERC4 (HECT and RLD domain containing E3 ubiquitin protein ligase 4)
- RPL31 (ribosomal protein L31)
- TAS2R14 (taste 2 receptor member 14)
- GPC6 (glypican 6)
- EGR1 (early growth response 1)
- SPDYA (speedy/RINGO cell cycle regulator family member A)
- AEBP2 (AE binding protein 2)
- EXT1 (exostosin glycosyltransferase 1)
- BPTF (bromodomain PHD finger transcription factor)
- ASH1L (ASH1 like histone lysine methyltransferase)
- LOC102724023 (glutamine amidotransferase class 1 domain containing 3B)
- ENO1 (enolase 1)
- RPL37A (ribosomal protein L37a)
- RPL37 (ribosomal protein L37)
- HMGA1 (high mobility group AT-hook 1)
- P4HA1 (prolyl 4-hydroxylase subunit alpha 1)
- SLC38A2 (solute carrier family 38 member 2)
- LIMCH1 (LIM and calponin homology domains 1)
- TNS3 (tensin 3)
- RPS25 (ribosomal protein S25)
- PLEKHA5 (pleckstrin homology domain containing A5)
- ZSWIM6 (zinc finger SWIM-type containing 6)
- TMEM165 (transmembrane protein 165)
- SCD (stearoyl-CoA desaturase)
- ZC3HAV1 (zinc finger CCCH-type containing, antiviral 1)
- DPYD (dihydropyrimidine dehydrogenase)
- RPL9 (ribosomal protein L9)
- LRRC23 (leucine rich repeat containing 23)
- KCNQ5 (potassium voltage-gated channel subfamily Q member 5)
- ATN1 (atrophin 1)
- CUX1 (cut like homeobox 1)
- ERC1 (ELKS/RAB6-interacting/CAST family member 1)
- VPS13B (vacuolar protein sorting 13 homolog B)
- ETV1 (ETS variant transcription factor 1)
- SERPINE2 (serpin family E member 2)
- CTSD (cathepsin D)
- PLCB1 (phospholipase C beta 1)
- USP34 (ubiquitin specific peptidase 34)
- RPS8 (ribosomal protein S8)
- PKM (pyruvate kinase M1/2)
- ANKRD12 (ankyrin repeat domain 12)
- TBC1D22A (TBC1 domain family member 22A)
- SLC35F3 (solute carrier family 35 member F3)
- TANC2 (tetratricopeptide repeat, ankyrin repeat and coiled-coil containing 2)
- CPEB4 (cytoplasmic polyadenylation element binding protein 4)
- AKAP12 (A-kinase anchoring protein 12)
- N4BP2L2 (NEDD4 binding protein 2 like 2)
- NKTR (natural killer cell triggering receptor)
- CDK13 (cyclin dependent kinase 13)
- PLIN2 (perilipin 2)
- RPL34 (ribosomal protein L34)
- AGAP1 (ArfGAP with GTPase domain, ankyrin repeat and PH domain 1)
- SOX5 (SRY-box transcription factor 5)
- UBXN4 (UBX domain protein 4)
- DNAH5 (dynein axonemal heavy chain 5)
- S100A10 (S100 calcium binding protein A10)
- RPL28 (ribosomal protein L28)
- RPL38 (ribosomal protein L38)
